BRD-K82857306_-666_MCF7_24.0_h_10.0_um
Homo sapiens, Harmonizome dataset LINCS L1000 CMAP Signatures of Differentially Expressed Genes for Small Molecules

Set type: small molecule perturbation
Association: gene-small molecule associations by differential expression of gene following small molecule perturbation
Measurement: gene expression by L1000 assay

Increased expression (83):
STEAP1 ADD3 COL15A1 SLC75A1 TCIRG1 ALB CAPN2 PCDH9 CNN3 EREG MAGEA12 TDO2 MT1E G0S2 CTSZ ATP5PD KIF20A MAGEA6 LOC100286895 RRS1 FHL1 XIST SATB2 ZIC1 NTS
F13A1 NANOG MT1F S100A9 1060P11.3 MT1G MT1X MPHOSPH6 IL7R OLFM4 WNT5B PTX3 AURKA GLIPR1 TCF3 AZGP1 VCAN PCK1 CAV1 GABRE ABCC10 MAGEA1 SERINC5 S100A12 CCN1
HOMER3 APOLD1 VEGFA CCN2 PHLDA1 ALDH5A1 IGHM EPAS1 CES3 PLBD1 PPP1R13B GJA1 MAN1A1 STAR AUTS2 PDIA3 ENG TCL1A ZNF91 IGFBP7 ABAT GABBR2 DIRAS3 CCND2 COL6A2
S100A8 PODXL FSTL1 FGFR3 SOX9 MT1H TWIST1 PRKAR2B

Decreased expression (115):
- HSPB8 (heat shock protein family B (small) member 8)
- PTEN (phosphatase and tensin homolog)
- MTHFD2 (methylenetetrahydrofolate dehydrogenase (NADP+ dependent) 2, methenyltetrahydrofolate cyclohydrolase)
- HSPA8 (heat shock protein family A (Hsp70) member 8)
- LOC100505650
- ISG20 (interferon stimulated exonuclease gene 20)
- SOX4 (SRY-box transcription factor 4)
- QPCT (glutaminyl-peptide cyclotransferase)
- XBP1 (X-box binding protein 1)
- SYBU (syntabulin)
- UCP2 (uncoupling protein 2)
- TOP2A (DNA topoisomerase II alpha)
- PRORP (protein only RNase P catalytic subunit)
- STAG2 (STAG2 cohesin complex component)
- DNAJB1 (DnaJ heat shock protein family (Hsp40) member B1)
- SELENOP (selenoprotein P)
- YWHAE (tyrosine 3-monooxygenase/tryptophan 5-monooxygenase activation protein epsilon)
- RNMT (RNA guanine-7 methyltransferase)
- GPRC5A (G protein-coupled receptor class C group 5 member A)
- C1S (complement C1s)
- NUPR1 (nuclear protein 1, transcriptional regulator)
- RETREG1 (reticulophagy regulator 1)
- EIF4B (eukaryotic translation initiation factor 4B)
- SLC37A4 (solute carrier family 37 member 4)
- CDK1 (cyclin dependent kinase 1)
- ATP9A (ATPase phospholipid transporting 9A)
- CDK6 (cyclin dependent kinase 6)
- RPS4Y1 (ribosomal protein S4 Y-linked 1)
- UBE2A (ubiquitin conjugating enzyme E2 A)
- MAGED1 (MAGE family member D1)
- HES1 (hes family bHLH transcription factor 1)
- SLC25A36 (solute carrier family 25 member 36)
- TM4SF1 (transmembrane 4 L six family member 1)
- SNX11 (sorting nexin 11)
- CGRRF1 (cell growth regulator with ring finger domain 1)
- EAPP (E2F associated phosphoprotein)
- TFPI2 (tissue factor pathway inhibitor 2)
- LGALS3BP (galectin 3 binding protein)
- PRKCD (protein kinase C delta)
- NET1 (neuroepithelial cell transforming 1)
- UGCG (UDP-glucose ceramide glucosyltransferase)
- CYP1B1 (cytochrome P450 family 1 subfamily B member 1)
- ARCN1 (archain 1 coat protein complex I subunit delta)
- TM2D3 (TM2 domain containing 3)
- FIS1 (fission, mitochondrial 1)
- PSMD10 (proteasome 26S subunit, non-ATPase 10)
- CLTC (clathrin heavy chain)
- CCNF (cyclin F)
- DDX3Y (DEAD-box helicase 3 Y-linked)
- TOMM70 (translocase of outer mitochondrial membrane 70)
- NR2F2 (nuclear receptor subfamily 2 group F member 2)
- GMFB (glia maturation factor beta)
- CCDC6 (coiled-coil domain containing 6)
- ESR1 (estrogen receptor 1)
- MRPL49 (mitochondrial ribosomal protein L49)
- DNAJC12 (DnaJ heat shock protein family (Hsp40) member C12)
- PCNA (proliferating cell nuclear antigen)
- CYB5A (cytochrome b5 type A)
- ARMCX3 (armadillo repeat containing X-linked 3)
- MGLL (monoglyceride lipase)
- BNIP3 (BCL2 interacting protein 3)
- EIF1AY (eukaryotic translation initiation factor 1A Y-linked)
- BTBD3 (BTB domain containing 3)
- UBE2C (ubiquitin conjugating enzyme E2 C)
- CRTAP (cartilage associated protein)
- GATA3 (GATA binding protein 3)
- AHNAK2 (AHNAK nucleoprotein 2)
- NOLC1 (nucleolar and coiled-body phosphoprotein 1)
- SPG21 (SPG21 abhydrolase domain containing, maspardin)
- TRAPPC4 (trafficking protein particle complex subunit 4)
- GLS (glutaminase)
- BAD (BCL2 associated agonist of cell death)
- WFDC2 (WAP four-disulfide core domain 2)
- ALDH3A1 (aldehyde dehydrogenase 3 family member A1)
- TUBB (tubulin beta class I)
- ARMCX6 (armadillo repeat containing X-linked 6)
- CHEK2 (checkpoint kinase 2)
- CA12 (carbonic anhydrase 12)
- GALNT6 (polypeptide N-acetylgalactosaminyltransferase 6)
- ABLIM1 (actin binding LIM protein 1)
- SCGB1A1 (secretoglobin family 1A member 1)
- MMP7 (matrix metallopeptidase 7)
- ANK3 (ankyrin 3)
- NCK1 (NCK adaptor protein 1)
- TMED10 (transmembrane p24 trafficking protein 10)
- KDM5D (lysine demethylase 5D)
- CD59 (CD59 molecule (CD59 blood group))
- GNPDA1 (glucosamine-6-phosphate deaminase 1)
- ME1 (malic enzyme 1)
- CTSK (cathepsin K)
- CDKN1C (cyclin dependent kinase inhibitor 1C)
- PSAP (prosaposin)
- AKR1B10 (aldo-keto reductase family 1 member B10)
- PCLAF (PCNA clamp associated factor)
- HSPA2 (heat shock protein family A (Hsp70) member 2)
- NEFL (neurofilament light chain)
- AKR1C3 (aldo-keto reductase family 1 member C3)
- RNASE4 (ribonuclease A family member 4)
- IGF1R (insulin like growth factor 1 receptor)
- CDKN2C (cyclin dependent kinase inhibitor 2C)
- TCIM (transcriptional and immune response regulator)
- H2AX (H2A.X variant histone)
- FOXJ3 (forkhead box J3)
- RAB31 (RAB31, member RAS oncogene family)
- CDK4 (cyclin dependent kinase 4)
- DNAJA1 (DnaJ heat shock protein family (Hsp40) member A1)
- DCK (deoxycytidine kinase)
- H2BC12 (H2B clustered histone 12)
- RUFY3 (RUN and FYVE domain containing 3)
- FXYD3 (FXYD domain containing ion transport regulator 3)
- DDX17 (DEAD-box helicase 17)
- AHR (aryl hydrocarbon receptor)
- BMP2 (bone morphogenetic protein 2)
- ATP1B1 (ATPase Na+/K+ transporting subunit beta 1)
- SRP54 (signal recognition particle 54)
